# LJP005 MDAMB231 24H-PD-0325901-0.12

Organism: Homo sapiens
Source: Enrichr library LINCS L1000 Chem Pert
Set type: genes differentially expressed after treatment with a drug or compound
Resource: https://clue.io/

Up-regulated or higher (27):
SATB1, ATF3, NEAT1, SLC1A1, SULT1A1, PAPSS2, HMG20B, PDLIM1, RHOQ, IGFBP3, ABCC5, HSPB8, MATN2, TMEM255A, DHRS2, GPRC5B, NPIPB3, UST, SPARC, AKR1C2, AKR1C1, TPM2, CYFIP2, CLU, DNAJB2,
QPRT, PENK

Down-regulated or lower (16):
STX1A, MMP1, CCND2, LRIG1, PCNA, LSM5, NIBAN1, NT5E, GAL, CDCP1, PSRC1, FOSL1, PNP, CCND1, SPINK5, MYO10
